CPC004 PC3 6H-oxaprozin-10.0
Homo sapiens, Enrichr library LINCS L1000 Chem Pert

Set type: genes differentially expressed after treatment with a drug or compound
Resource: https://clue.io/

Up-regulated or higher (22):
ACO2, AGO2, AQP1, ARHGAP12, BAG3, BAHCC1, C6orf62, CALM1, CASP10, CASP6, CD68, CUL9, EMC7, FUT9, ITIH3, LOC220594, PHKB, ZNF783, ZNF79, ZNHIT2, ZNHIT6, ZWILCH

Down-regulated or lower (11):
HIC2, ACRV1, TARBP1, FRS2, CREG1, MVB12B, MMP1, FSD1, TUBB6, TP53BP2, GNA15
